Organism: Homo sapiens
Source: Enrichr library LINCS L1000 Chem Pert
Set type: genes differentially expressed after treatment with a drug or compound
Resource: https://clue.io/

Up-regulated or higher (88):
ABCD3, ACAA2, ADH5, ADRB3, AP1M2, ARFIP1, ARID4B, ARID5B, ARL2BP, ARPC2, ASB4, ASGR2, ASPN, ATOSB, ATP2B1, ATP6V0A1, ATXN10, AURKA, BCAP29, BCL6, BMAL1, BMP10, BTBD2, C11orf71, C6orf47,
CAPRIN1, CAPZA2, CCDC25, CCDC59, CCHCR1, CCNB2, CD4, CENPS, CREB3L1, CSF2RA, CTSE, CYP51A1, DNAI2, DPYSL4, DRD1, DYRK1B, DYRK3, EIF3M, ENPP1, ERG, ETF1, FBLN2, FFAR2, FGA, FRMPD1,
FRZB, GJB3, GNA15, GNG5, GSTZ1, GYPA, HBB, HLF, HLTF, HS3ST3A1, IDS, IFT81, ITGA8, KIF17, LAP3, LGI1, LST1, MOG, NCAPD2, NOL3, NPAS2, NPHP4, NRF1, NRP1, P2RY13,
PRCP, PRDM16, RASGRF1, REEP4, SHTN1, SLC5A6, SMYD3, TERF2IP, TIPARP, TMEM231, TRIM13, UGDH, UGGT1

Down-regulated or lower (107):
CTBP2, ST3GAL6, PPP2R5D, PTPRA, FUBP1, EPS8, ASGR1, PLXDC1, CNGB1, SQLE, CCDC81, SASH3, SLC30A10, SLC3A2, PSMA7, ERLIN1, ZNF821, EIF4EBP1, API5, PPP1R14B, GTF2E2, KRT10, CUL9, CHD5, CYFIP1,
VIPAS39, C19orf53, XBP1, CYP3A43, SSTR3, GJD2, CARMIL1, HSPA13, PNLIPRP2, RAC2, SRC, RFPL2, PLSCR2, BTN2A2, CDKN1A, NQO2, PMP22, SH3BP5, EIF4B, RFX1, ZNF862, SNHG20, ZNF365, CDC42BPA, RAI14,
PPWD1, BBIP1, PODXL, IL6ST, FAM234B, PLXNA1, DNTTIP2, FDFT1, DECR2, ATN1, GNRHR, AAK1, EML3, EIF1AX, SLC38A7, PRPF18, TSPOAP1, BAZ2A, ITGA6, PLP1, KPNA6, DR1, ITGB3, SPPL2B, HADH,
NPBWR2, OGFRL1, LMX1B, ASS1, SIKE1, C5, GOLGA2, PROS1, PLS3, C6orf62, GYG2, CTTN, CHST10, ZNF83, AKT1, CDHR1, SLC29A1, CDK1, SLC38A6, PRR5, RNASEH2A, CHL1, SPINK2, CTRB2, CD7,
GAPDH, ERBB3, BAHD1, SRGN, NR2F6, DNAH9, ECHDC1

Set: CPC020 A549 6H-racepinephrine hcl-10.0
